# BRD-K24496482_SB590885_HT29_24_h_0.04_um

Organism: Homo sapiens
Source: Harmonizome dataset LINCS L1000 CMAP Signatures of Differentially Expressed Genes for Small Molecules
Set type: small molecule perturbation
Association: gene-small molecule associations by differential expression of gene following small molecule perturbation
Measurement: gene expression by L1000 assay

Increased expression (74):
1060P11.3, ACKR3, ACO2, ADD3, ADH1C, AMACR, ATP10B, ATP9A, ATRX, BEX4, CD24, CDH17, CEACAM5, CEACAM6, CEP15, CFB, CFTR, COMT, CST1, CXADR, DEFB1, DNAJB2, EFNB2, FOXO4, GABRE,
GALC, GAS6, GGH, GJA1, GPX3, GSN, GSTA4, GYG2, H2BC5, HERC6, HLA-C, HLA-F, HMGCS2, HP, IFI6, KLK11, MAGED1, MAGED2, MATN2, MVP, NPIPB3, NPTX2, NUPR1, PLCB4, PPFIBP2,
PROM1, PSCA, PSMB8, PTPRK, RARRES2, RND3, RPL39L, RPS4Y1, SCD, SELENBP1, SLC26A2, SLC2A10, SPINK1, SRSF5, ST6GAL1, ST6GALNAC5, TCTA, TMEM230, TNFSF10, TPP1, TSPAN31, TST, YPEL5, ZBTB10

Decreased expression (39):
A2M CGA CXCR4 DNAJC12 DUSP2 EAPP EPCAM FAM216A FBL FOSL1 FST ID1 IER3 IL13RA2 IL1RN ITPR1 LYZ MT2A NID1 NOP16 NPM3 ODC1 PEG10 PHLDA1 PHLDA2
PITPNC1 PLP2 PPAT PTGS2 RGS2 RRP12 RRP1B SLC7A1 SRM SYNCRIP TENT5A TIMM9 WARS1 YBX3
